HORMAD2
Homo sapiens, Harmonizome dataset LINCS L1000 CMAP CRISPR Knockout Consensus Signatures

Link: https://ncbi.nlm.nih.gov/gene/150280
Set type: gene perturbation
Association: gene-gene associations by differential expression of gene A following perturbation of gene B
Measurement: gene expression by L1000 assay

Increased expression (249):
CA2, HERPUD1, MT1X, MT1H, MT1F, MT1HL1, MT1G, BAMBI, ADM, INHBA, WASHC4, ATP6V1D, SLC39A14, MT1E, SLC5A6, TIMM22, DNAJB9, DNAJC6, RCAN1, MT2A, EVI2A, COL11A1, GUCY2C, ADD3, HTRA1,
CRABP1, BTK, HS2ST1, HSD11B2, EAF2, P2RX5, AOC1, S100A10, RGS4, SGPP1, CLDN8, PITX3, BBOX1, H2AC6, LRRC15, PLIN2, COL10A1, DIRAS3, GREM1, FGF1, DAXX, ARL6IP1, XIC, CEMIP, CA12,
ABAT, DLK1, EFHD1, DHRS2, ISG20, H2BC5, SAT1, THBS2, ATP8B4, CAPG, CAMK2N1, HTATIP2, CXCL12, SLC15A2, DDIT3, IFIT3, B3GNT2, RBM34, IFITM1, TCTA, LTF, COL5A2, SLC2A5, PAN2, PADI2,
SFRP4, DNAJC12, GALNT1, TNFSF4, SKAP2, CDC20, LXN, ERLIN2, MMP11, SH3YL1, RIDA, FABP5, CCL5, SIRT3, SLC16A1, HILPDA, PDCD4, SUGCT, NPR3, CARHSP1, MFAP3L, TARP, BFAR, CA4, SLC26A3,
PLAU, MSMO1, PPIF, RSL1D1, QPRT, MARCKS, ANKRD28, CKS2, CST1, RPS27L, FST, KLF2, RAB29, EIF2S3, DACT1, PCK1, PEG3, RALB, PLPBP, SATB2, ZG16, ADPRM, RPP40, PIGP, ACAA2,
VCAM1, MAL, SLC35A3, CHMP1B, BCL2A1, MAP1LC3B, CYP27B1, EPCAM, TFDP2, SLC2A3, TUBB2A, NUDT4, CRIPT, BAALC, NGRN, C21orf91, LEPROT, SEPTIN11, TPD52, LIPT1, HSP90AA1, PLCG2, CLTB, TP53I3, ACSM3,
FBXO11, DKK1, THBS1, PAH, MS4A12, VAMP8, CRK, SERPINA1, CLDN7, GLUD2, GM2A, NMD3, CRELD2, SLC39A8, PPP1R16B, ZBTB10, DIO1, GCH1, MICAL2, RANBP9, SERPINE2, ITFG1, TPST2, JOSD1, RGS10,
LAMTOR3, SLC30A1, TANK, NAB1, NUDT21, MACIR, KRT8, SMC6, PMP2, LMBRD1, PPBP, RIPK2, LAGE3, PELI2, XBP1, MRPL18, PPID, PROM1, HSPH1, FOS, SLC12A1, GOLT1B, CCNA2, ERI2, MBOAT2,
TGIF1, HSPA1A, LITAF, REEP5, MCTP1, JADE3, ACLY, SUPV3L1, S100A7, SERPINI1, PNO1, ATP6V1A, COG7, KLF6, SORL1, BPHL, NPC2, TMEM38B, HEXB, COX5B, ID3, THY1, CHP1, PIP4K2C, ACOT13,
CDCA4, CHPT1, GADD45B, PTTG1, OAT, CYTIP, CLEC11A, RRAGC, TARBP1, DNTT, ZFP36L2, PPA1, MS4A1, ATRAID, HSPA6, TMEM59, PODXL, UAP1L1, ATF3, ASS1, ELMO1, GSTO1, ARL4C, IRF1

Decreased expression (250):
RPS4Y1, DES, MYH11, TGFBI, ACTG2, COL4A5, AGR2, SYNM, BCHE, KDM5D, FHL1, PLN, TGM2, S100A2, CNN1, AKR1C2, FIS1, ALDH1A2, PBX1, MGP, KANK2, LIMCH1, ACTC1, COL4A6, TPM2,
DCLK1, LGR5, JAG1, BTBD3, GPX3, DACH1, MET, HSPB8, CST3, PMP22, MFAP4, SLIT2, SORBS1, SMTN, PTP4A3, SETBP1, APOD, SVIL, TNS1, MMP7, PTGS2, AKR1C1, NELL1, A2M, SSBP2,
AKR1C3, TBC1D8, PTN, AOC3, FOXF1, AKR1B10, FBLN1, LMOD1, PPP1R3C, FABP4, FLNC, CHRDL1, RGS5, CASQ2, TLN1, CYP4B1, MYO5C, LAMA4, ATP1A2, TLR4, COPS7A, SRC, NIBAN1, SEMA3C, ALDH1A3,
NES, C1QA, DHRS3, PAFAH1B1, ACKR1, PDLIM3, ADH1B, RTN1, NACC2, RBPMS, MANSC1, IGF1, ABCC3, PLA2G2A, CFD, ELK3, MMP2, REEP1, SEPTIN10, C3, ATP2A2, MAOA, KCTD12, KCNMB1, GSTT1,
DEGS1, TRAF5, SKIC2, ASPH, LYPD1, TACC2, ALDH3A1, VWF, NBEA, BIN1, PLCB3, OGN, EIF1AY, MEOX1, HYOU1, PRUNE2, PTGIS, NOVA1, RAMP1, CLU, MAGED1, UPK1B, SDC3, EIF4G1, GABRE,
INPP5A, PMF1, KANK1, ARID1A, CCL19, GNG11, RERE, LAMC1, SCGB1A1, MPZL2, LAMA5, TXLNA, CFH, OLFM4, PCP4, FRY, SPRED2, G0S2, MS4A6A, KCND3, SFRP1, DMPK, AXL, CHAC1, ALDH1A1,
RAI2, TNNI2, CD163, CAV2, SCD5, AUTS2, LTBR, CP, WFDC2, MYOM1, LRIG1, THBS4, RAPSN, MGLL, RASL12, SPRY1, SERPING1, CD14, TIMP1, LTBP4, PTPRM, IL1R1, TNFRSF1A, EMP1, LDOC1,
COL1A2, FLRT3, TMEM47, RBFOX2, STK26, DPT, CTSH, CKM, AMIGO2, COL15A1, ZFP36L1, CSF1R, KIF5B, TULP3, FBN2, DVL3, TBC1D16, PRDX2, TNNC2, ADGRL2, HSPB7, RNASE1, GRIA2, RIN2, EPHB2,
PDLIM7, IFI16, SMARCA4, NFATC3, TENT4A, SPRY2, TRIO, PLEKHA5, CUX1, PYGL, KLHL41, MYBPC2, CSTA, LTBP2, EPN2, PLCB1, MTMR1, ABLIM3, ADAMTSL3, EHBP1L1, ELAC2, CADPS2, MEIS1, TMX4, S100A8,
TBC1D9, ELN, TIMP4, GIMAP4, ALOX5, ESR1, HBB, TYROBP, C7, ZNF423, TCAP, VCP, GSTA4, ZCCHC24, AZGP1, SLC27A3, ITGA7, ZNF532, FABP6, PGC, FBLN5, CUEDC1, FZD10, TSPYL5, FYCO1
